Organism: Homo sapiens
Source: Harmonizome dataset CM4AI KOLF21J CRISPRi Gene Perturbation Atlas
Set type: gene perturbation
Association: gene-gene perturbation associations by differential expression of gene A following perturbation of gene B
Measurement: gene expression by RNA-seq

Increased expression (278):
INHBC, ADAM20, IL21R, FLNC, GMFG, CD38, GCSAM, ADRB3, FOXN4, FGF9, HKDC1, ADAMTSL2, TPBGL, RNASE4, RFPL1, TMEM151A, DSG3, MSC, QNG1, TUBB1, NPFF, TRPC7, TLDC2, LDLRAD2, CPLX4,
ST6GALNAC1, EOLA1, RGS8, GBP6, VAV1, OTOA, PSCA, ITGA8, RPH3A, CD68, NOD2, UPB1, PRSS41, HEPACAM2, TNNT3, EHD4, SCGN, IZUMO3, TCP11, CELF3, PLIN1, SPINK4, NANOS2, CAMP, MUC1,
FABP12, APLN, LMO1, KBTBD6, RSPO1, CXCL2, KHDC3L, SPINT4, SLC39A5, TRIM74, DEFB106B, MID2, ADAD2, GPR20, C19orf67, TLX3, LRRC10B, MYCT1, OCM2, KCNE4, TBR1, PCDH8, SRMS, LOC124900192, AMY1A,
FMO2, MYZAP, DOK7, DYNLRB2, GATA6, STAC2, PRG4, PXDC1, PNPLA1, IL1RN, ALX4, HBG2, KRABD1, SPMAP2L, SMIM32, LOC122526780, LY6L, CFAP141, DEPP1, ALPG, FAAH, DDC, UNC93A, PLB1, SBSN,
AGT, C4orf17, PCDHB11, OASL, GRXCR1, SLC22A11, SYCP2, OVGP1, HNF4A, CFHR3, HMGCLL1, GOLGA6L4, C10orf62, S100G, CCR7, CDSN, CCR4, RASAL3, C1QL2, CFAP45, SLAMF6, CXCL14, MSX2, TMEM235, LURAP1L,
AQP1, AGRN, ITGA10, CALML6, C8orf89, HRCT1, CYP26B1, CHRFAM7A, KRT13, SLC17A8, TBC1D26, C9orf50, HIGD2B, PATE2, PRSS37, RETN, MAGED4B, CHRM1, SFN, AMER3, PPP1R14D, ITGAM, ZDHHC11B, PCDHGA4, DRD2,
ENTPD2, TRIM55, SPATA31A1, S100Z, GET4, GP5, OR56A4, OXGR1, TEKT1, APOB, KRTAP5-11, P2RY13, ABCG8, CH25H, PCDHGA8, ZNF703, KAZALD1, ITPKA, PHEX, CCDC87, SCIN, VAX2, DKK1, LOXL4, STOML3,
SHISA3, BANF2, IL18R1, SLC22A6, TMEM121, LRRN4, CRYGB, DIO1, MPL, SLC28A1, EXTL1, ETV7, FAM151A, ADAM29, LAMB4, LAMP5, POU4F1, PPY, EXD1, TMEM45B, FCAR, NNMT, MSANTD1, PADI4, IFNE,
TNFRSF11A, TSHZ3, TMEM229B, P2RY12, C3orf49, PHYHIP, SMG5, SPATA33, RCL1, BACH2, TRAF5, TRMT2B, TVP23C, TXNDC5, NQO1, DNAH9, IDH3A, OPTC, HAGH, PAFAH1B2, EPO, UPK1A, CNR2, KCNJ6, FHOD1,
TBC1D2, NPHS1, NEK3, H4C2, IL6R, PRNP, MDM4, OLFM2, OTOF, ARR3, MCM6, LRSAM1, ADCYAP1R1, RSF1, NPY1R, ZNF747, IER3, RALGPS2, JAK2, ZYG11A, TBC1D1, ARHGEF39, OTUD6B, UBAP1, KCTD14,
CNTNAP2, SLC48A1, PRAG1, ATP8B2, NEDD4L, SNX3, IRF2BPL, GLS, SMARCD1, TRDN, CREBBP, SHLD2, CASD1, EEF1AKMT3, MEGF10, PSME3, CYB5B, P2RY1, ACBD3, MAT2A, ZFHX2, MTDH, RNF10, RAB1B, TNFAIP1,
FGFR4, ATCAY, LSM6

Decreased expression (145):
- OR52N2 (olfactory receptor family 52 subfamily N member 2)
- CSPG4 (chondroitin sulfate proteoglycan 4)
- WDR72 (WD repeat domain 72)
- CC2D2B (coiled-coil and C2 domain containing 2B)
- SLC23A1 (solute carrier family 23 member 1)
- ABCG5 (ATP binding cassette subfamily G member 5)
- DRP2 (dystrophin related protein 2)
- OXCT2 (3-oxoacid CoA-transferase 2)
- EMCN (endomucin)
- NLRP2 (NLR family pyrin domain containing 2)
- PCDHB9 (protocadherin beta 9)
- LANCL3 (LanC like family member 3)
- CLPSL1 (colipase like 1)
- FADS1 (fatty acid desaturase 1)
- TMIGD2 (transmembrane and immunoglobulin domain containing 2)
- TAF6 (TATA-box binding protein associated factor 6)
- SLC16A6 (solute carrier family 16 member 6)
- AADACL3 (arylacetamide deacetylase like 3)
- TOMM20L (translocase of outer mitochondrial membrane 20 like)
- GREP1 (glycine rich extracellular protein 1)
- FYB2 (FYN binding protein 2)
- CFAP299 (cilia and flagella associated protein 299)
- CCNP (cyclin P)
- MATCAP2 (microtubule associated tyrosine carboxypeptidase 2)
- NFIX (nuclear factor I X)
- TMPRSS5 (transmembrane serine protease 5)
- NHLRC1 (NHL repeat containing E3 ubiquitin protein ligase 1)
- NPIPB9 (nuclear pore complex interacting protein family member B9)
- KRT86 (keratin 86)
- STAR (steroidogenic acute regulatory protein)
- ENPP3 (ectonucleotide pyrophosphatase/phosphodiesterase 3)
- CX3CL1 (C-X3-C motif chemokine ligand 1)
- HORMAD2 (HORMA domain containing 2)
- RUNDC3A (RUN domain containing 3A)
- FCN3 (ficolin 3)
- SPATA32 (spermatogenesis associated 32)
- PDCL2 (phosducin like 2)
- MTX2 (metaxin 2)
- DNAH12 (dynein axonemal heavy chain 12)
- INSL6 (insulin like 6)
- CAMK2A (calcium/calmodulin dependent protein kinase II alpha)
- LAIR1 (leukocyte associated immunoglobulin like receptor 1)
- CREG2 (cellular repressor of E1A stimulated genes 2)
- KCNA2 (potassium voltage-gated channel subfamily A member 2)
- MKRN1 (makorin ring finger protein 1)
- AP5B1 (adaptor related protein complex 5 subunit beta 1)
- MEIS2 (Meis homeobox 2)
- LRRC27 (leucine rich repeat containing 27)
- SFRP5 (secreted frizzled related protein 5)
- B4GALNT1 (beta-1,4-N-acetyl-galactosaminyltransferase 1)
- GPSM1 (G protein signaling modulator 1)
- ZSWIM9 (zinc finger SWIM-type containing 9)
- ELMOD2 (ELMO domain containing 2)
- FBXO25 (F-box protein 25)
- FMO5 (flavin containing dimethylaniline monoxygenase 5)
- LRATD1 (LRAT domain containing 1)
- LTB4R (leukotriene B4 receptor)
- RAD51D (RAD51 paralog D)
- HERPUD1 (homocysteine inducible ER protein with ubiquitin like domain 1)
- SF3B2 (splicing factor 3b subunit 2)
- TTLL6 (tubulin tyrosine ligase like 6)
- KCNK13 (potassium two pore domain channel subfamily K member 13)
- PDE6G (phosphodiesterase 6G)
- CALN1 (calneuron 1)
- FKBP6 (FKBP prolyl isomerase family member 6 (inactive))
- MRPL52 (mitochondrial ribosomal protein L52)
- GRAMD1B (GRAM domain containing 1B)
- EFNA5 (ephrin A5)
- ZDHHC21 (zDHHC palmitoyltransferase 21)
- PCDHB5 (protocadherin beta 5)
- SEC14L4 (SEC14 like lipid binding 4)
- FAM89A (family with sequence similarity 89 member A)
- NCR3LG1 (natural killer cell cytotoxicity receptor 3 ligand 1)
- CLSTN2 (calsyntenin 2)
- TBC1D5 (TBC1 domain family member 5)
- EPHA4 (EPH receptor A4)
- UBE2T (ubiquitin conjugating enzyme E2 T)
- CYB5R1 (cytochrome b5 reductase 1)
- GALNT17 (polypeptide N-acetylgalactosaminyltransferase 17)
- NDUFB9 (NADH:ubiquinone oxidoreductase subunit B9)
- SNRPD3 (small nuclear ribonucleoprotein D3 polypeptide)
- SESN3 (sestrin 3)
- FAM124A (family with sequence similarity 124 member A)
- RAD50 (RAD50 double strand break repair protein)
- CYP4V2 (cytochrome P450 family 4 subfamily V member 2)
- ATG16L2 (autophagy related 16 like 2)
- RCBTB1 (RCC1 and BTB domain containing protein 1)
- FBXO4 (F-box protein 4)
- SMKR1 (small lysine rich protein 1)
- IL32 (interleukin 32)
- ADGRL2 (adhesion G protein-coupled receptor L2)
- ST8SIA3 (ST8 alpha-N-acetyl-neuraminide alpha-2,8-sialyltransferase 3)
- ATP2B1 (ATPase plasma membrane Ca2+ transporting 1)
- JMJD4 (jumonji domain containing 4)
- TSPO (translocator protein)
- H2BC8 (H2B clustered histone 8)
- DGAT1 (diacylglycerol O-acyltransferase 1)
- NCF2 (neutrophil cytosolic factor 2)
- TAFA1 (TAFA chemokine like family member 1)
- GJA4 (gap junction protein alpha 4)
- ALDH1L1 (aldehyde dehydrogenase 1 family member L1)
- TRIM38 (tripartite motif containing 38)
- CD79B (CD79b molecule)
- CYP3A7 (cytochrome P450 family 3 subfamily A member 7)
- MRPL43 (mitochondrial ribosomal protein L43)
- CNFN (cornifelin)
- UBE3C (ubiquitin protein ligase E3C)
- DGKD (diacylglycerol kinase delta)
- MMACHC (metabolism of cobalamin associated C)
- NAV3 (neuron navigator 3)
- DDX60L (DExD/H-box 60 like)
- BEST2 (bestrophin 2)
- TMEM60 (transmembrane protein 60)
- PLCH1 (phospholipase C eta 1)
- SOWAHC (sosondowah ankyrin repeat domain family member C)
- TIMM10B (translocase of inner mitochondrial membrane 10B)
- UROD (uroporphyrinogen decarboxylase)
- PREX2 (phosphatidylinositol-3,4,5-trisphosphate dependent Rac exchange factor 2)
- DYNLRB1 (dynein light chain roadblock-type 1)
- CENPE (centromere protein E)
- SPDYE12 (speedy/RINGO cell cycle regulator family member E12)
- AIDA (axin interactor, dorsalization associated)
- SAMHD1 (SAM and HD domain containing deoxynucleoside triphosphate triphosphohydrolase 1)
- SMARCE1 (SWI/SNF related BAF chromatin remodeling complex subunit E1)
- ECRG4 (ECRG4 augurin precursor)
- CD163L1 (CD163 molecule like 1)
- TBC1D17 (TBC1 domain family member 17)
- C21orf91 (chromosome 21 open reading frame 91)
- ZNF226 (zinc finger protein 226)
- ETNK2 (ethanolamine kinase 2)
- KEAP1 (kelch like ECH associated protein 1)
- IQGAP1 (IQ motif containing GTPase activating protein 1)
- MAP1LC3A (microtubule associated protein 1 light chain 3 alpha)
- RCN2 (reticulocalbin 2)
- KYAT1 (kynurenine aminotransferase 1)
- TMTC4 (transmembrane O-mannosyltransferase targeting cadherins 4)
- DUT (deoxyuridine triphosphatase)
- GNAI1 (G protein subunit alpha i1)
- GORAB (golgin, RAB6 interacting)
- SPC24 (SPC24 component of NDC80 kinetochore complex)
- YWHAE (tyrosine 3-monooxygenase/tryptophan 5-monooxygenase activation protein epsilon)
- FBXO32 (F-box protein 32)
- BAMBI (BMP and activin membrane bound inhibitor)
- EXOC4 (exocyst complex component 4)
- YEATS4 (YEATS domain containing 4)

Set: FOXO4
forkhead box O4. This gene encodes a member of the O class of winged helix/forkhead transcription factor family. Proteins encoded by this class are regulated by factors involved in growth and differentiation indicating they play a role in these processes. A translocation involving this gene on chromosome X and the homolog of the Drosophila trithorax gene, encoding a DNA binding protein, located on chromosome 11 is associated with leukemia. Multiple transcript variants encoding different isoforms have been found for this gene. [provided by RefSeq, Jan 2010] (NCBI Entrez Gene Database, 4303)
